Set: BRD-K32610195_BL-095_SKB_24.0_h_10.0_um
Species: Homo sapiens
Database: Harmonizome dataset LINCS L1000 CMAP Signatures of Differentially Expressed Genes for Small Molecules
Set type: small molecule perturbation
Association: gene-small molecule associations by differential expression of gene following small molecule perturbation
Measurement: gene expression by L1000 assay

Increased expression (12):
- CACNA1D (calcium voltage-gated channel subunit alpha1 D)
- CRIP1 (cysteine rich protein 1)
- GLIPR1 (GLI pathogenesis related 1)
- GPNMB (glycoprotein nmb)
- H2BC8 (H2B clustered histone 8)
- NTRK2 (neurotrophic receptor tyrosine kinase 2)
- PDLIM5 (PDZ and LIM domain 5)
- SERPINA3 (serpin family A member 3)
- SFRP1 (secreted frizzled related protein 1)
- TLR4 (toll like receptor 4)
- TPD52L1 (TPD52 like 1)
- UGT2B28 (UDP glucuronosyltransferase family 2 member B28)

Decreased expression (26):
- ADGRG1 (adhesion G protein-coupled receptor G1)
- ATP1B1 (ATPase Na+/K+ transporting subunit beta 1)
- C1orf116 (chromosome 1 open reading frame 116)
- CD8A (CD8 subunit alpha)
- CLEC2B (C-type lectin domain family 2 member B)
- COL4A5 (collagen type IV alpha 5 chain)
- CORO1A (coronin 1A)
- DHRS3 (dehydrogenase/reductase 3)
- EIF5A (eukaryotic translation initiation factor 5A)
- EPAS1 (endothelial PAS domain protein 1)
- GULP1 (GULP PTB domain containing engulfment adaptor 1)
- HLA-DQA1 (major histocompatibility complex, class II, DQ alpha 1)
- HPGD (15-hydroxyprostaglandin dehydrogenase)
- MBP (myelin basic protein)
- NRP1 (neuropilin 1)
- NVL (nuclear VCP like)
- PLVAP (plasmalemma vesicle associated protein)
- PPL (periplakin)
- PPP2R5E (protein phosphatase 2 regulatory subunit B'epsilon)
- RNF167 (ring finger protein 167)
- SCNN1A (sodium channel epithelial 1 subunit alpha)
- SDC1 (syndecan 1)
- SHB (SH2 domain containing adaptor protein B)
- SNX7 (sorting nexin 7)
- STX1A (syntaxin 1A)
- TFPI2 (tissue factor pathway inhibitor 2)
